Organism: Homo sapiens
Source: Enrichr library LINCS L1000 Chem Pert
Set type: genes differentially expressed after treatment with a drug or compound
Resource: https://clue.io/

Up-regulated or higher (129):
- AURKA (aurora kinase A)
- DCLK1 (doublecortin like kinase 1)
- POU3F2 (POU class 3 homeobox 2)
- CALCRL (calcitonin receptor like receptor)
- EHD4 (EH domain containing 4)
- CDKL3 (cyclin dependent kinase like 3)
- OR1D2 (olfactory receptor family 1 subfamily D member 2)
- CDO1 (cysteine dioxygenase type 1)
- TCF7L2 (transcription factor 7 like 2)
- CRH (corticotropin releasing hormone)
- HMOX2 (heme oxygenase 2)
- ANKRA2 (ankyrin repeat family A member 2)
- CHRDL1 (chordin like 1)
- GABBR2 (gamma-aminobutyric acid type B receptor subunit 2)
- NOTCH1 (notch receptor 1)
- NOLC1 (nucleolar and coiled-body phosphoprotein 1)
- GNA15 (G protein subunit alpha 15)
- GOLGA1 (golgin A1)
- EPB41L1 (erythrocyte membrane protein band 4.1 like 1)
- BTF3P11 (basic transcription factor 3 pseudogene 11)
- EDA (ectodysplasin A)
- LARP1 (La ribonucleoprotein 1, translational regulator)
- CORO1A (coronin 1A)
- ADAMTS8 (ADAM metallopeptidase with thrombospondin type 1 motif 8)
- C5 (complement C5)
- AMZ2 (archaelysin family metallopeptidase 2)
- DNAH3 (dynein axonemal heavy chain 3)
- TCF21 (transcription factor 21)
- ATF7IP (activating transcription factor 7 interacting protein)
- TAF4 (TATA-box binding protein associated factor 4)
- KANSL1L (KAT8 regulatory NSL complex subunit 1 like)
- COPZ2 (coat protein complex I subunit zeta 2)
- FRZB (frizzled related protein)
- MELK (maternal embryonic leucine zipper kinase)
- KAZALD1 (Kazal type serine peptidase inhibitor domain 1)
- CYLC1 (cylicin 1)
- HAUS7 (HAUS augmin like complex subunit 7)
- CTNNA1 (catenin alpha 1)
- PEG3 (paternally expressed 3)
- DCTN5 (dynactin subunit 5)
- PRPF4 (pre-mRNA splicing tri-snRNP complex factor PRPF4)
- GRK6 (G protein-coupled receptor kinase 6)
- FRMPD1 (FERM and PDZ domain containing 1)
- ITGBL1 (integrin subunit beta like 1)
- ATRX (ATRX chromatin remodeler)
- COCH (cochlin)
- COL18A1 (collagen type XVIII alpha 1 chain)
- ADGRL4 (adhesion G protein-coupled receptor L4)
- PDCL (phosducin like)
- AMT (aminomethyltransferase)
- ARFGAP1 (ARF GTPase activating protein 1)
- PGM1 (phosphoglucomutase 1)
- ATXN10 (ataxin 10)
- APAF1 (apoptotic peptidase activating factor 1)
- PLXNA1 (plexin A1)
- TRIM2 (tripartite motif containing 2)
- CENPN (centromere protein N)
- CLPX (caseinolytic mitochondrial matrix peptidase chaperone subunit X)
- DSG2 (desmoglein 2)
- OGDH (oxoglutarate dehydrogenase)
- CYP1A2 (cytochrome P450 family 1 subfamily A member 2)
- DAPK1 (death associated protein kinase 1)
- EBP (EBP cholestenol delta-isomerase)
- GK (glycerol kinase)
- CD44 (CD44 molecule (IN blood group))
- AKAP13 (A-kinase anchoring protein 13)
- ALDOB (aldolase, fructose-bisphosphate B)
- COPS8 (COP9 signalosome subunit 8)
- ESR1 (estrogen receptor 1)
- PLS1 (plastin 1)
- KIF2A (kinesin family member 2A)
- ARHGAP28 (Rho GTPase activating protein 28)
- ESRRA (estrogen related receptor alpha)
- TGFB2 (transforming growth factor beta 2)
- NR3C1 (nuclear receptor subfamily 3 group C member 1)
- CCNA1 (cyclin A1)
- APOBEC3B (apolipoprotein B mRNA editing enzyme catalytic subunit 3B)
- ATG12 (autophagy related 12)
- GHR (growth hormone receptor)
- NABP2 (nucleic acid binding protein 2)
- CACNB2 (calcium voltage-gated channel auxiliary subunit beta 2)
- AP3S2 (adaptor related protein complex 3 subunit sigma 2)
- RETREG2 (reticulophagy regulator family member 2)
- DST (dystonin)
- ITSN1 (intersectin 1)
- HIC2 (HIC ZBTB transcriptional repressor 2)
- KIF13A (kinesin family member 13A)
- GNAI2 (G protein subunit alpha i2)
- HSPH1 (heat shock protein family H (Hsp110) member 1)
- BHMT2 (betaine--homocysteine S-methyltransferase 2)
- APOE (apolipoprotein E)
- NSG2 (neuronal vesicle trafficking associated 2)
- FAM135A (family with sequence similarity 135 member A)
- HES1 (hes family bHLH transcription factor 1)
- MCOLN1 (mucolipin TRP cation channel 1)
- AHCYL2 (adenosylhomocysteinase like 2)
- HUS1 (HUS1 checkpoint clamp component)
- BATF (basic leucine zipper ATF-like transcription factor)
- E2F4 (E2F transcription factor 4)
- SYNRG (synergin gamma)
- CA12 (carbonic anhydrase 12)
- CTTN (cortactin)
- KIF18B (kinesin family member 18B)
- CRISP1 (cysteine rich secretory protein 1)
- CCDC144A (coiled-coil domain containing 144A)
- DCUN1D4 (defective in cullin neddylation 1 domain containing 4)
- TMEM97 (transmembrane protein 97)
- MTERF3 (mitochondrial transcription termination factor 3)
- PROS1 (protein S)
- ADK (adenosine kinase)
- CDK16 (cyclin dependent kinase 16)
- CLCN7 (Cl-/H+ antiporter 7)
- DLGAP2 (DLG associated protein 2)
- ABI2 (abl interactor 2)
- ARID1A (AT-rich interaction domain 1A)
- FERMT2 (FERM domain containing kindlin 2)
- C2orf72 (chromosome 2 open reading frame 72)
- APOBEC3A (apolipoprotein B mRNA editing enzyme catalytic subunit 3A)
- IKBKB (inhibitor of nuclear factor kappa B kinase subunit beta)
- NRG1 (neuregulin 1)
- HMBS (hydroxymethylbilane synthase)
- C6orf47 (chromosome 6 open reading frame 47)
- FBXL12 (F-box and leucine rich repeat protein 12)
- IL17RC (interleukin 17 receptor C)
- AR (androgen receptor)
- IL1R2 (interleukin 1 receptor type 2)
- LDHC (lactate dehydrogenase C)
- PLCB3 (phospholipase C beta 3)
- BNIP3 (BCL2 interacting protein 3)

Down-regulated or lower (93):
ABCB6, ADGRE3, ADM, AIMP2, AKIRIN2-AS1, AKR1A1, AMD1, AP1M2, AP3D1, ARHGAP25, ARHGEF16, ARID5B, ARL3, ARMH3, ASF1B, B3GALT1, BAHCC1, BBS4, BCLAF1, BLVRA, CA3, CADM4, CAMK2B, CARTPT, CASP3,
CCHCR1, CD28, CDK5RAP3, CDX1, CHD7, DDX3X, DMAC2L, DNAI2, EFHD1, EIF3M, FHL2, FTSJ1, GAPDH, GAS2, GET1, GNPDA1, GRM5, HLA-DMA, HLA-DRB4, IL1A, INF2, JMJD6, JPT2, KCND3, KCNK5,
KDM3A, KLHDC8A, KNL1, KRT10, LAG3, LAMA4, LDB3, LINC01565, LOXL3, LYRM1, MAPKAPK2, MPP3, MYL9, MYO1F, NFIB, NOSIP, NUS1P3, NUSAP1, OGT, OR7A5, PAN2, PCM1, PDE4DIP, PDIA3, PGGT1B,
PGM5, PTPN1, RAC2, RALGDS, RECK, RFX5, SH3BP5, ST7, TIMP3, TNPO2, TP53BP1, TPSB2, TSKU, VIPAS39, ZNHIT6, ZSCAN2, ZWILCH, ZXDC

Set: CPC014 HA1E 6H-BRD-K75081836-10.0
